Organism: Homo sapiens
Source: Enrichr library LINCS L1000 Chem Pert
Set type: genes differentially expressed after treatment with a drug or compound
Resource: https://clue.io/

Up-regulated or higher (101):
ETHE1 WFDC8 AGRN ZNF821 INVS NOS2 ATP6V0A1 LIMCH1 CPNE6 ADCK2 TCF3 ARHGAP19 LOC145678 GJB3 DLEC1 NPAS1 KCNA3 MARS1 PSG3 PRDM5 EI24 LETM1 DTX2 EN1 INPP5D
PRR16 CCNB1 ZNF512B ANKRD26 NR2F6 RNF34 TGM2 PTMA PRPF18 PROM1 IGSF3 PITPNM1 NPHS1 ZNF83 KDM4A KBTBD11 ID3 ITGB4 NR3C1 MPP3 NR0B1 NOX1 KCNQ1 IL22RA1 ARHGAP22
FHL1 LGR4 CLOCK SIGLEC8 CCND2 CHRNA2 IQGAP1 COPZ1 RETSAT CLCNKB PPIA ID4 TAFAZZIN SPICE1 PATJ ARHGAP33 KIF22 ITGB3 INF2 COCH DTNA KLK13 PIP4K2A PARD3 PSMF1
PPP1R13L KDM4C KAZN NR0B2 ZNF195 ACAA2 HNRNPA3 PPFIBP2 ADCY9 KDELR2 CDKL3 IFNW1 CHMP7 MAPRE3 YWHAH-AS1 LPCAT4 PIH1D1 TCF12 NEU2 HAVCR1 DNASE2 BBIP1 RADX NHLRC2 KCNK15
TBX10

Down-regulated or lower (124):
- A1CF (APOBEC1 complementation factor)
- ABCA5 (ATP binding cassette subfamily A member 5)
- ABCA6 (ATP binding cassette subfamily A member 6)
- ABCF1 (ATP binding cassette subfamily F member 1)
- ABLIM1 (actin binding LIM protein 1)
- ABRAXAS2 (abraxas 2, BRISC complex subunit)
- ADAMTS2 (ADAM metallopeptidase with thrombospondin type 1 motif 2)
- ADH5 (alcohol dehydrogenase 5 (class III), chi polypeptide)
- ALX3 (ALX homeobox 3)
- ANGPTL2 (angiopoietin like 2)
- ANKMY2 (ankyrin repeat and MYND domain containing 2)
- ANO2 (anoctamin 2)
- AP3S2 (adaptor related protein complex 3 subunit sigma 2)
- APEH (acylaminoacyl-peptide hydrolase)
- AQP1 (aquaporin 1 (Colton blood group))
- AQP4 (aquaporin 4)
- ARG2 (arginase 2)
- ARHGAP25 (Rho GTPase activating protein 25)
- ARID1A (AT-rich interaction domain 1A)
- ARID5B (AT-rich interaction domain 5B)
- ARL4D (ARF like GTPase 4D)
- ARSL (arylsulfatase L)
- ATG9A (autophagy related 9A)
- ATXN7L1 (ataxin 7 like 1)
- BAG4 (BAG cochaperone 4)
- BBX (BBX high mobility group box domain containing)
- BMAL2 (basic helix-loop-helix ARNT like 2)
- BMP15 (bone morphogenetic protein 15)
- BTG3 (BTG anti-proliferation factor 3)
- CA4 (carbonic anhydrase 4)
- CACNA1D (calcium voltage-gated channel subunit alpha1 D)
- CACNB1 (calcium voltage-gated channel auxiliary subunit beta 1)
- CALU (calumenin)
- CARMIL1 (capping protein regulator and myosin 1 linker 1)
- CCHCR1 (coiled-coil alpha-helical rod protein 1)
- CCN2 (cellular communication network factor 2)
- CCND3 (cyclin D3)
- CD163 (CD163 molecule)
- CD6 (CD6 molecule)
- CENPC (centromere protein C)
- CHI3L1 (chitinase 3 like 1)
- CIAO3 (cytosolic iron-sulfur assembly component 3)
- COL4A6 (collagen type IV alpha 6 chain)
- COL9A2 (collagen type IX alpha 2 chain)
- CPNE3 (copine 3)
- CPS1 (carbamoyl-phosphate synthase 1)
- CRB1 (crumbs cell polarity complex component 1)
- CREB3L1 (cAMP responsive element binding protein 3 like 1)
- CSNK2A1 (casein kinase 2 alpha 1)
- CTRL (chymotrypsin like)
- CTTN (cortactin)
- CYLD (CYLD lysine 63 deubiquitinase)
- CYP20A1 (cytochrome P450 family 20 subfamily A member 1)
- CYP4A11 (cytochrome P450 family 4 subfamily A member 11)
- DAXX (death domain associated protein)
- DDB2 (damage specific DNA binding protein 2)
- DDR1 (discoidin domain receptor tyrosine kinase 1)
- DNAJA3 (DnaJ heat shock protein family (Hsp40) member A3)
- DNAL4 (dynein axonemal light chain 4)
- DNM1 (dynamin 1)
- DR1 (down-regulator of transcription 1)
- EED (embryonic ectoderm development)
- EGR4 (early growth response 4)
- ELAC1 (elaC ribonuclease Z 1)
- EML3 (EMAP like 3)
- ESR1 (estrogen receptor 1)
- ESRRA (estrogen related receptor alpha)
- FBXL12 (F-box and leucine rich repeat protein 12)
- FKBP4 (FKBP prolyl isomerase 4)
- FOXO1 (forkhead box O1)
- GATA3 (GATA binding protein 3)
- GBX2 (gastrulation brain homeobox 2)
- GJB1 (gap junction protein beta 1)
- GNAS (GNAS complex locus)
- GNPDA1 (glucosamine-6-phosphate deaminase 1)
- GOLGA7 (golgin A7)
- GPR135 (G protein-coupled receptor 135)
- GTF2E2 (general transcription factor IIE subunit 2)
- HCG4B (HLA complex group 4B)
- HDAC6 (histone deacetylase 6)
- HDGFL3 (HDGF like 3)
- HFE (homeostatic iron regulator)
- HROB (homologous recombination factor with OB-fold)
- ICAM3 (intercellular adhesion molecule 3)
- IGFBP1 (insulin like growth factor binding protein 1)
- IPO13 (importin 13)
- JADE2 (jade family PHD finger 2)
- JMJD6 (jumonji domain containing 6, arginine demethylase and lysine hydroxylase)
- JPT2 (Jupiter microtubule associated homolog 2)
- KAT6A (lysine acetyltransferase 6A)
- KHDC4 (KH domain containing 4, pre-mRNA splicing factor)
- KIF14 (kinesin family member 14)
- KLHL21 (kelch like family member 21)
- LIPA (lipase A, lysosomal acid type)
- LST1 (leukocyte specific transcript 1)
- MBOAT7 (membrane bound acylglycerophosphatidylinositol O-acyltransferase MBOAT7)
- MNAT1 (MNAT1 component of CDK activating kinase)
- NALF2 (NALCN channel auxiliary factor 2)
- NMT1 (N-myristoyltransferase 1)
- NOP16 (NOP16 nucleolar protein)
- NUSAP1 (nucleolar and spindle associated protein 1)
- OXA1L (OXA1L mitochondrial inner membrane insertase)
- PLXNA1 (plexin A1)
- PPAT (phosphoribosyl pyrophosphate amidotransferase)
- PTPN6 (protein tyrosine phosphatase non-receptor type 6)
- QTGAL (queuosine-tRNA galactosyltransferase)
- RGS5 (regulator of G protein signaling 5)
- RHOV (ras homolog family member V)
- RPN1 (ribophorin I)
- SGCB (sarcoglycan beta)
- SH3BP5 (SH3 domain binding protein 5)
- SIKE1 (suppressor of IKBKE 1)
- SKIC2 (SKI2 subunit of superkiller complex)
- SLC22A1 (solute carrier family 22 member 1)
- SLC25A14 (solute carrier family 25 member 14)
- SLC3A2 (solute carrier family 3 member 2)
- SMNDC1 (survival motor neuron domain containing 1)
- SPAG7 (sperm associated antigen 7)
- TMCO1 (transmembrane and coiled-coil domains 1)
- TMEM97 (transmembrane protein 97)
- TRMT5 (tRNA methyltransferase 5)
- USP14 (ubiquitin specific peptidase 14)
- VPS28 (VPS28 subunit of ESCRT-I)
- ZNF586 (zinc finger protein 586)

Set: CPC009 HEPG2 6H-daunorubicin hydrochloride-10.0
